Organism: Homo sapiens
Source: Enrichr library LINCS L1000 Chem Pert
Set type: genes differentially expressed after treatment with a drug or compound
Resource: https://clue.io/

Up-regulated or higher (98):
- FZD9 (frizzled class receptor 9)
- ANKRA2 (ankyrin repeat family A member 2)
- CLEC16A (C-type lectin domain containing 16A)
- MEIS3P1 (Meis homeobox 3 pseudogene 1)
- COCH (cochlin)
- POGLUT2 (protein O-glucosyltransferase 2)
- ARID1A (AT-rich interaction domain 1A)
- ARHGAP19 (Rho GTPase activating protein 19)
- CCKBR (cholecystokinin B receptor)
- GZMK (granzyme K)
- LGI1 (leucine rich glioma inactivated 1)
- AURKA (aurora kinase A)
- ZNF821 (zinc finger protein 821)
- PLS1 (plastin 1)
- ATF7IP (activating transcription factor 7 interacting protein)
- AHCYL2 (adenosylhomocysteinase like 2)
- ASAP3 (ArfGAP with SH3 domain, ankyrin repeat and PH domain 3)
- NABP2 (nucleic acid binding protein 2)
- NR0B1 (nuclear receptor subfamily 0 group B member 1)
- ITGB4 (integrin subunit beta 4)
- BBIP1 (BBSome interacting protein 1)
- FOXO4 (forkhead box O4)
- GRK5 (G protein-coupled receptor kinase 5)
- NPAS2 (neuronal PAS domain protein 2)
- HUS1 (HUS1 checkpoint clamp component)
- ATAD2 (ATPase family AAA domain containing 2)
- DNAH3 (dynein axonemal heavy chain 3)
- ARHGAP28 (Rho GTPase activating protein 28)
- ARHGAP22 (Rho GTPase activating protein 22)
- IL27RA (interleukin 27 receptor subunit alpha)
- PPIA (peptidylprolyl isomerase A)
- PRKG1 (protein kinase cGMP-dependent 1)
- CA12 (carbonic anhydrase 12)
- LETM1 (leucine zipper and EF-hand containing transmembrane protein 1)
- IFI44L (interferon induced protein 44 like)
- CCNA1 (cyclin A1)
- ELK1 (ETS transcription factor ELK1)
- NCR3 (natural cytotoxicity triggering receptor 3)
- COL18A1 (collagen type XVIII alpha 1 chain)
- RSU1 (Ras suppressor protein 1)
- MAP3K4 (mitogen-activated protein kinase kinase kinase 4)
- PTPN6 (protein tyrosine phosphatase non-receptor type 6)
- APBA1 (amyloid beta precursor protein binding family A member 1)
- PIGF (phosphatidylinositol glycan anchor biosynthesis class F)
- PAGR1 (PAXIP1 associated glutamate rich protein 1)
- GTF2H3 (general transcription factor IIH subunit 3)
- GSTM1 (glutathione S-transferase mu 1)
- PATJ (PATJ crumbs cell polarity complex component)
- KIF18B (kinesin family member 18B)
- KCNQ1 (potassium voltage-gated channel subfamily Q member 1)
- SLC17A7 (solute carrier family 17 member 7)
- ACOX1 (acyl-CoA oxidase 1)
- PSG3 (pregnancy specific beta-1-glycoprotein 3)
- BAX (BCL2 associated X, apoptosis regulator)
- ZNF492 (zinc finger protein 492)
- APAF1 (apoptotic peptidase activating factor 1)
- UTP14A (UTP14A small subunit processome component)
- ARHGAP11A (Rho GTPase activating protein 11A)
- DDX27 (DEAD-box helicase 27)
- CCDC91 (coiled-coil domain containing 91)
- RAB3GAP2 (RAB3 GTPase activating non-catalytic protein subunit 2)
- NBR1 (NBR1 autophagy cargo receptor)
- GHR (growth hormone receptor)
- CCDC144A (coiled-coil domain containing 144A)
- PACSIN3 (protein kinase C and casein kinase substrate in neurons 3)
- CNOT3 (CCR4-NOT transcription complex subunit 3)
- ETV2 (ETS variant transcription factor 2)
- CARMIL1 (capping protein regulator and myosin 1 linker 1)
- ITGA2B (integrin subunit alpha 2b)
- ARL4C (ARF like GTPase 4C)
- ITFG1 (integrin alpha FG-GAP repeat containing 1)
- CDO1 (cysteine dioxygenase type 1)
- KCTD14 (potassium channel tetramerization domain containing 14)
- NR0B2 (nuclear receptor subfamily 0 group B member 2)
- ARSD (arylsulfatase D)
- BFSP2 (beaded filament structural protein 2)
- PIN1P1 (peptidylprolyl cis/trans isomerase, NIMA-interacting 1 pseudogene 1)
- SRCAP (Snf2 related CREBBP activator protein)
- EXOG (exo/endonuclease G)
- TEDC2 (tubulin epsilon and delta complex 2)
- FBXO24 (F-box protein 24)
- EDEM2 (ER degradation enhancing alpha-mannosidase like protein 2)
- NEU2 (neuraminidase 2)
- PROS1 (protein S)
- IL22RA1 (interleukin 22 receptor subunit alpha 1)
- DNASE1L3 (deoxyribonuclease 1L3)
- BIRC2 (baculoviral IAP repeat containing 2)
- GALR2 (galanin receptor 2)
- MAP2K2 (mitogen-activated protein kinase kinase 2)
- ATXN2L (ataxin 2 like)
- H2AX (H2A.X variant histone)
- CAPN9 (calpain 9)
- ACAT2 (acetyl-CoA acetyltransferase 2)
- POU3F2 (POU class 3 homeobox 2)
- CNOT8 (CCR4-NOT transcription complex subunit 8)
- ABCD1 (ATP binding cassette subfamily D member 1)
- ADAM20 (ADAM metallopeptidase domain 20)
- ITCH (itchy E3 ubiquitin protein ligase)

Down-regulated or lower (81):
ABHD2, ABL2, ACOT7, ACTR2, ACTR5, ADM, AKR1C1, ALMS1, AMACR, AP3S2, APBB2, AQP1, ARPC2, B3GALT1, BNC2, C2CD2, CALY, CAST, CAV1, CDHR1, CLCNKB, CLIP1, CNTFR, CRB1, CSPG5,
CTNND1, CTRB2, DAXX, DCAF8, DIPK2B, DMAC2L, EED, EGLN2, EIF2B3, EMC7, FAM13A, FAM149B1, FAT1, FBN1, FKBP1A, FMO2, GAPDH, GDI2, GOSR2, GPR137, GRIN1, H3C11, HLTF, HOMER3, HR44,
HTR3A, JMJD6, MAPKAPK2, NIPSNAP1, NUS1P3, NUSAP1, OXA1L, PAK6, PHKB, PSMD10, RBM6, RECK, RFX5, RUVBL1, SH3BP5, SMNDC1, SOX11, TCERG1, TMCO1, TOP2A, UBE2L6, VAV3, XBP1, ZNF783, ZNF787,
ZNF79, ZNHIT2, ZNHIT3, ZNHIT6, ZSCAN12, ZSCAN16

Gene list: CPC006 SW948 6H-hdac6 inhibitor isox-10.0
